Organism: Homo sapiens
Source: Harmonizome dataset Carcinogenome Chemical Perturbation Carcinogenicity Signatures
Set type: small molecule perturbation
Association: gene-small molecule perturbation associations by differential expression of gene following small molecule perturbation
Measurement: gene expression by L1000 assay

Increased expression (62):
BACE2, CBR3, STK10, INPP4B, P4HTM, MAMLD1, ABCC5, AMDHD2, MOK, LCN2, UBQLN2, PLS1, PAF1, HDGFL3, BIRC2, DYNLT3, HERC6, PRR15L, SPRED2, ALG8, VGLL4, CCNF, ETS1, CHN1, SLFN12,
USP7, RSF1, SP140L, PRKCH, CLNS1A, JADE2, TSTD1, TRIM66, GJA1, EPN2, SH3D19, DMBT1, GZMA, CASP5, PTH2R, BTK, RAPGEFL1, AAMDC, SKIC8, FASTKD5, NKG7, DCUN1D4, IKBKE, SDF2L1, EMSY,
BIRC3, TNFSF14, CASP1, RWDD3, ITK, CPOX, CRELD2, PKN1, CDK3, DGKI, CRYZL1, IL18

Decreased expression (35):
- GNAS (GNAS complex locus)
- USP6NL (USP6 N-terminal like)
- TARBP1 (tRNA guanosine 2 -O-methyltransferase TARBP1)
- CDC20 (cell division cycle 20)
- YTHDF1 (YTH N6-methyladenosine RNA binding protein F1)
- IARS2 (isoleucyl-tRNA synthetase 2, mitochondrial)
- DHRS7 (dehydrogenase/reductase 7)
- YME1L1 (YME1 like 1 ATPase)
- PKIG (cAMP-dependent protein kinase inhibitor gamma)
- ZMIZ1 (zinc finger MIZ-type containing 1)
- TCTN1 (tectonic family member 1)
- HEATR1 (HEAT repeat containing 1)
- CCNB2 (cyclin B2)
- LAGE3 (L antigen family member 3)
- CAB39 (calcium binding protein 39)
- OXA1L (OXA1L mitochondrial inner membrane insertase)
- WASHC4 (WASH complex subunit 4)
- KLHL21 (kelch like family member 21)
- DSG2 (desmoglein 2)
- PSRC1 (proline and serine rich coiled-coil 1)
- RGS2 (regulator of G protein signaling 2)
- LGMN (legumain)
- LRRC41 (leucine rich repeat containing 41)
- ATG9A (autophagy related 9A)
- ARHGEF10L (Rho guanine nucleotide exchange factor 10 like)
- CARMIL1 (capping protein regulator and myosin 1 linker 1)
- ZNF384 (zinc finger protein 384)
- MAB21L1 (mab-21 like 1)
- DDX3Y (DEAD-box helicase 3 Y-linked)
- CLMN (calmin)
- CHIC2 (cysteine rich hydrophobic domain 2)
- NPY (neuropeptide Y)
- TP53 (tumor protein p53)
- EXD2 (exonuclease 3'-5' domain containing 2)
- ZFHX4 (zinc finger homeobox 4)

Set: CRCGN011_HEPG2_24H:M05
resorcinol 2.44 um perturbation at 24 h in HEPG2 (Carcinogenome)
